Set: BRD-K23404017
Species: Homo sapiens
Database: Harmonizome dataset LINCS L1000 CMAP Chemical Perturbation Consensus Signatures
Set type: small molecule perturbation
Association: gene-small molecule associations by differential expression of gene following small molecule perturbation
Measurement: gene expression by L1000 assay

Increased expression (269):
H2BC14, H1-5, MLEC, PRRC2B, FOXN2, EIF3K, OLFM1, SNHG3, BAZ1B, TRPM3, CSTF2, ADAMTS20, PMCHL1, FKBP4, RBM14, CETP, KPNA6, PDE12, NONO, H1-4, GNRHR, NRIP3, TTPA, RBM42, COL1A2,
NRXN3, SNRPA, NR2C2, ZFY, PSMB3, TAT, UBE2L3, CD74, FTSJ3, TBX5, STAB2, SPARCL1, HOXC11, HCRT, SCN8A, PTTG2, ZNF335, SENP5, ACTG2, SUGP1, LASP1, H2BC17, SPATA6L, SIRT4, NPLOC4,
H2BC3, CD5L, CRKL, FAM234B, TOP3B, TRHDE, H2BC5, LMOD1, PSMC5, CCNK, ADRM1, BCS1L, PIP4K2B, SMAD5-AS1, HNF4G, TSC1, COL3A1, COL1A1, KCNV2, PSMC4, ATAD5, EPHA5, PKD2L2, S100A7, CCDC88A,
MAP7D3, ADAM7, LARP4, PSMD12, ACHE, CADM3, ZKSCAN8, SYCE1L, TPX2, ACKR5, SUPT5H, HAUS5, GOT2, RARS2, SCN9A, SRRT, TARDBP, COL6A3, SEMG1, INPP5J, TULP2, SIDT1, DCAF16, LINC00474, RALYL,
NALF2, SIGLEC6, RPL6, KRTAP4-7, GPI, ORC1, FMO5, DDX6, GPRASP3, PRCC, MBL2, SFXN1, HARS1, CENPE, OTUB1, SPECC1L, UTS2, CXXC4, CAMTA1, AZGP1P1, POU2F3, DDX24, CAMK2B, BFSP2, FLAD1,
GABRA4, MAN1C1, CCNT1, MYRIP, MARS1, GPSM3, PIP, VAMP1, NTRK1, ST8SIA2, MAP3K20, CABIN1, TMEM39B, ZNF780B, CDC25A, MTRF1L, CA5A, LAG3, CAND2, STARD5, CYP2B6, P2RX7, RUNX2, SPICE1, TMEM51,
FAF2, KIF4A, SIGLEC1, RBFOX2, GLCE, SF3B4, UTF1, AZGP1, IFNA2, IFNA16, THPO, SRPK3, ABCC8, TAF7L, TXNL4B, CS, TAB1, PRPF8, HECW1, KLHL18, PDK2, VENTXP1, AHDC1, RAB6B, UNC13B,
GPATCH1, PPIP5K1, CPEB3, LINC01587, POU1F1, NCAPG, A2M, DHFRP3, TRPV1, EIF2B3, THY1, IRF3, TTI2, PRR13, PTGES3, EIF2B1, ZNF675, BCL9, HCFC1, ADAMTS12, ZNF324, TROAP, DGKE, C2CD3, TBCB,
DNAJA1, ZGPAT, SBNO1, PRODH, GLRA3, KIF20B, SPAG5, PEF1, PRKG1, C1QB, TRIM21, VPS45, DIO1, TAS2R3, GTF2A1, SEPTIN4, FANCC, PRPF6, ALDH3B2, ARID5A, ZNF215, RAB26, ZNF816, BTNL2, PIAS4,
DMPK, AATF, CRYBA1, TXLNA, ARHGAP11A, FOXM1, IL10RA, CRMP1, AUNIP, HPX, NOL10, CXCL12, ZNF204P, DDX41, TMEM35A, DLG2, ZNF471, ZNF280B, TRIM36, FOXK2, ATP1B2, CDO1, LZTS1, FOXH1, RCAN2,
AGPAT1, DGCR8, RNGTT, MAGED2, KRTAP9-9, GAL, TEX12, TCN2, HNRNPA3P1, DHX16, ASB8, ATP5F1B, XPO4, PPP6R3, CNN1, MYBL2, STAB1, CDK12, CHST10

Decreased expression (205):
ZNF768, KCNK1, SOX4, RNF170, TWF2, GNG10, CYTH3, TNFAIP2, SPAG16, FOXJ1, ELOVL1, LAMC2, CRYZ, RNF146, ITGA2B, POM121, METRN, TMEM106B, RBBP8, UBASH3A, WWTR1, NAMPT, RAD23B, KYAT3, SMAD2,
SEC11A, SLC35E3, PDLIM2, UPK3B, FAS, CTBS, MMP14, KRCC1, NIPSNAP2, TMEM134, DLST, UEVLD, S100A3, TNFRSF12A, TSPAN31, MGAT2, HIF1A, SLC30A9, BHLHE41, KLHL27, TBL2, UTRN, ERO1A, CHMP1B, EMD,
CLDN4, EIF1AX, PAPSS1, DMAC2L, TWSG1, NUBPL, INKA2, L2HGDH, CLCF1, LMCD1, IER3, ANXA3, GOLGA7, TAP2, CYRIB, SLC6A4, FKBP10, OPN3, PTGES, RCC1, NEDD9, SERPINE1, ARIH1, MAP1LC3C, VAPA,
IL22, RDH11, IRS1, HEY2, AKR1C3, MAP4K5, PLLP, GPSM2, SLC25A37, COG5, THOC7, SEPTIN10, SNAP23, GRHL2, SORD, WDR91, PSMG1, CLUL1, GALNT1, PMS2P3, RAB2A, CTTN, FNDC8, PDGFB, PHKB,
HRH2, ITPA, DUT, TSFM, PDXK, SH3YL1, CHST2, RAB8B, TICAM1, H6PD, FAM182A, CNKSR1, BTN2A3P, FZD6, NR3C1, ALDH3B1, NPR1, CASP8, KLF3-AS1, MAFK, NT5C2, ARPC3, RPL39L, SUCLG2, HSD17B12,
RTRAF, ZNF696, SLC35A3, ITGBL1, RBM17, LAMB3, NUCKS1, LILRB3, IGF1R, RASSF9, CMAS, ABI1, CREB5, SLC37A1, DVL1, CHMP2B, RAB9A, FKBP6, RABL6, SCFD1, FOLR1, TMBIM1, SNAPC3, PACSIN3, SKI,
HNRNPA0, COPS8, INPP1, MTCH2, HDGFL3, ADSS2, R3HDM2, CCDC85B, CUEDC1, RDH8, RIPK2, SRI, ID4, LIF, PDE9A, SRCAP, RMDN1, MSLN, IDUA, GPR135, SMS, ACTR2, YIPF2, ADGRF1, PCNP,
TMEM33, GLS, RASAL2, CLDN16, CRYZL1, TNKS2, IHH, OSMR, MYRF, ARPC5, SLC25A32, SLC9D1, CPOX, MAFF, MEPE, VCAN, TMPRSS5, BCL10, NPAT, TMEM50A, KCNF1, RNF13, QTRT1, TJP1, DYRK1B,
PANK2, SIAH1, HIGD1A, MYO5C, ANXA4
